Organism: Homo sapiens
Source: Harmonizome dataset NIBR DRUG-seq U2OS MoA Box Gene Expression Profiles
Set type: drug perturbation
Association: gene-drug perturbation associations by differential expression of gene following drug perturbation
Measurement: gene expression by RNA-seq

Increased expression (2):
- ARF6 (ARF GTPase 6)
- ECH1 (enoyl-CoA hydratase 1)

Decreased expression (1):
- OIP5 (Opa interacting protein 5)

Set: BA-74-BQ33_10uM
Dose=10uM, Cevoglitazar, PPARgamma Agonists;PPARalpha Agonists targeting PPARA, PPARG (Novartis, 10175076)
Link: https://pubchem.ncbi.nlm.nih.gov/compound/10175076
